EIF2AK2
Homo sapiens, Harmonizome dataset CM4AI KOLF21J CRISPRi Gene Perturbation Atlas

eukaryotic translation initiation factor 2-alpha kinase 2. The protein encoded by this gene is a serine/threonine protein kinase that is activated by autophosphorylation after binding to dsRNA. The activated form of the encoded protein can phosphorylate translation initiation factor EIF2S1, which in turn inhibits protein synthesis. This protein is also activated by manganese ions and heparin. Three transcript variants encoding two different isoforms have been found for this gene. [provided by RefSeq, Oct 2011] (NCBI Entrez Gene Database, 5610)

Set type: gene perturbation
Association: gene-gene perturbation associations by differential expression of gene A following perturbation of gene B
Measurement: gene expression by RNA-seq

Increased expression (261):
GRHL3, AFM, PDZD9, SLC25A45, SH2D7, DUSP10, GJB5, SHC2, UCP1, MSC, OLFM4, RASSF10, HYAL4, GFRA3, CARD16, FAM167B, SLC26A4, IZUMO3, SCN2B, GNLY, HEATR9, SPAM1, TRIM10, GLUD2, MID2,
THRSP, NMUR1, SPON2, TDO2, NR4A3, CAMK1G, FGF7, HRG, GPT, ANXA2R, EYA3, SPACA5, THSD4, CPLX4, HAS1, ADAMTSL5, C1orf146, PDYN, OR2AJ1, TNS4, OXCT2, OR2G6, MMP21, PRDM13, CD33,
LY86, SPAAR, BUD31, HTR3C, DLK1, SPAG4, CLDN22, S100P, CCR3, RASAL3, TBX5, RNF113B, PAPOLB, WDR64, TMPRSS6, H3-7, CFAP73, AKR1C8, DEFB131B, GPRASP3, MISP3, AVPR1B, FKBPL, FMO3, PDC,
TLR7, GOLGA7B, ZNF98, ARHGDIG, OVGP1, COL19A1, PLVAP, ZNF586, GPR75, SIX2, TMPRSS11D, FAM90A26, RAET1G, ISM2, ATP13A4, NR1I3, CD79A, AXDND1, ERVFRD-1, EDAR, ITK, PCDHB10, SLC35D3, FOXD1, SECTM1,
CST11, IL21R, APOH, CDK20, PCDH12, SMIM22, DOC2A, ZNF471, LIF, KPNA1, CATIP, IFIH1, NTSR2, LGALS9B, PRR35, ITGB6, ZNF385C, FNDC10, TG, VWA3B, APOB, C11orf96, INHA, GOLGA8N, LYG1,
GOLGA8Q, ADGRA1, GOLGA6B, RIIAD1, CD244, GABRB1, APLNR, ALDH3B1, TSPAN19, KCNK3, LY6G6C, ZNF835, VAX2, RBM24, PITX2, TMPRSS15, ESPNL, PGR, LHX2, CD27, PADI3, CSF1R, LY6G6D, GPRC5A, OR52I2,
MORC1, RPRD2, LPO, C5orf46, ICAM2, GPD1, NEFM, SLC36A3, TGM7, UPK1B, GCM2, CLCA1, SEZ6L, B4GALNT2, TYR, AQP10, SCN3A, CHAD, ZBED6, ART1, CLCNKB, NLRP14, FTO, ALG9, TMEM81,
AKR1C1, SOX10, KNOP1, EXOC6B, SUPT20H, TCOF1, LRRIQ4, TNFAIP3, SEMA6D, C2CD4C, AOC2, GMPPB, TPP2, TCP1, DPPA3, MASP1, INTS13, LRRTM4, ITGAM, CDK13, BAG1, PGBD1, SH2D6, LCN2, GPCPD1,
EXOSC3, ALKAL2, CAMK4, PHKG1, PTPN11, EEPD1, KIRREL1, MRPL45, C19orf18, USP8, USP36, ZNF8, AKT1, GET1, SCGB3A2, RIT2, PEX5, MYSM1, SP140L, FSCN3, TNS2, WDR7, MAP3K7, TOGARAM1, AKR1C3,
ZNF337, ERI2, CDC7, UFC1, C1S, TM9SF3, GFPT1, RBBP9, CD302, TIA1, BICD2, SLC30A7, ARFIP1, PHF12, CEP152, ELAC2, GLMP, DCTN4, PAPSS1, FAM131B, ZCCHC7, MERTK, H2AC4, PARP6, ZNF579,
DMPK, DDHD2, ATP8B2, CLMN, SENP1, GPX3, PIANP, CDHR1, PCOLCE, TRAPPC12, DAB2IP

Decreased expression (134):
EIF2AK2 PLSCR2 IDUA ENTPD7 NUDT5 ACMSD ZNF317 SLCO2A1 JUND VAPA GLB1L2 SSH1 SAMD4A CHRNA3 ITPRID1 RBM41 GLCCI1 PROS1 CCNB2 LSM3 JPT1 IPO8 GGCT TRIR KCNE2
NKD2 BTBD18 IFITM10 SCAI GABRA2 B3GNT8 CA9 OSMR NPIPA5 RARRES2 SYTL5 TSNARE1 TTLL9 KCNJ4 CSTL1 PLA2G4B TFEB PCDHGA3 ADH6 MGAM BHLHE41 AMN TMPRSS3 TERB1 TLR2
PNMA8C FOXP2 BTLA CLC DRC5 KLF9 ZNF597 SCN2A ARHGEF3 PRRT3 GSK3A MEX3D MSH6 VSTM2B NDNF PLK1 SHTN1 SLC52A3 SELENOW UGT3A2 CHIC2 PABPC1 RAB1A ETNK2 MUC3A
HS3ST1 NPTX1 IGLON5 CA14 VPS16 RFLNB TMEM51 SPPL2A LAMB1 UBE3B AEBP2 COPS2 TRIM28 PRSS3 NOP2 CHRDL1 RPS18 NBPF20 STK16 PRMT1 ATOSA MYCBP ZNF19 SLC35B3 DDX25
ZNF93 ABHD16A COL12A1 TPI1 C2orf69 STBD1 TMEM91 EYA1 TYMS CSE1L C7orf25 SERPINI2 ASAH1 NPAT IRF1 AARS1 MLKL TMED9 SLC23A1 TMEM214 GAL PDGFC FAM124B TMEM242 BCL2L11
NMU ATXN1L ZNF627 PPAT CALCB CUX2 ZFAND1 POLR3G CENPM
